GSE161800 0 V 1 CISPLATIN HUMAN
Homo sapiens, Enrichr library RummaGEO DrugPerturbations 2025

Study: GSE161800
Set type: genes differentially expressed after treatment with a drug or compound
Resource: https://rummageo.com/

Up-regulated or higher (1137):
ABCA12, ABCA4, ABCA7, ABCB1, ABCC2, ABCC3, ABCC6, ABCD1, ABCG1, ABHD12B, ABHD14B, ABTB3, ACAA1, ACADVL, ACBD4, ACCS, ACD, ACE2, ACER2, ACHE, ACTA2, ACY3, ADAMTS7, ADM, AEN,
AFF3, AGRN, AHNAK2, AK1, AKR1A1, AKR1B1, AKR1B10, ALDH1A1, ALDH1B1, ALDH3A1, ALDH3B1, ALOX5, ALS2CL, ANGPTL1, ANK1, ANKRD1, ANO9, ANXA13, ANXA2, ANXA3, ANXA4, ANXA8L1, ANXA9, AOX1, APLP1,
APOA1, APOBEC3C, APOBEC3H, APOD, APOE, APOL1, APOL2, APP, ARF4, ARHGAP23, ARHGAP8, ARHGDIB, ARHGEF7, ARMCX3, ARMH1, ARPC1B, ARPC3, ARSA, AS3MT, ASPA, ASPHD1, ASRGL1, ATF3, ATL1, ATOSA,
ATOSB, ATOX1, ATP5F1E, ATP5IF1, ATP5MC1, ATP5ME, ATP5MF, ATP6AP2, ATP6V0A4, ATP6V0C, ATP6V0D1, ATP6V0E1, ATP6V1E1, ATP6V1F, ATP6V1G1, ATP6V1H, B2M, B3GALT5, BAAT, BAIAP2, BAX, BBC3, BBLN, BCAS1, BCL2L1,
BCL2L15, BCO2, BDH2, BDKRB2, BFSP1, BLCAP, BLNK, BLOC1S2, BLVRB, BMP1, BMP2, BPIFB1, BPNT1, BRK1, BSCL2, BTG2, BTN3A3, C11orf24, C11orf98, C19orf33, C19orf53, C1D, C1orf116, C1RL, C1S,
C20orf141, C22orf23, C3, C5, CA12, CABYR, CALCOCO1, CALR, CAPN14, CAPN2, CASP1, CASP10, CASP4, CASTOR2, CATSPERH, CAV2, CAVIN1, CAVIN2, CCDC107, CCDC141, CCDC51, CCDC9B, CCL15, CCL2, CCL26,
CCN5, CCND1, CCND3, CD24, CD300C, CD59, CD63, CD68, CD70, CD79B, CD82, CDA, CDC42, CDC42BPG, CDC42EP2, CDC42EP3, CDH17, CDH5, CDHR2, CDIP1, CDPF1, CDRT4, CEACAM1, CEACAM6, CEACAM7,
CEBPZOS, CERCAM, CES2, CFAP251, CFAP68, CFB, CFI, CGB7, CHCHD1, CHCHD10, CHGA, CHKB, CHPF, CHPF2, CHST3, CHST5, CIB1, CITED4, CLCA2, CLDN2, CLDN9, CLIP4, CLN8, CLTB, CLTRN,
CLU, CMBL, CNFN, CNN2, COA3, COL17A1, COL18A1, COL4A1, COL4A5, COL4A6, COL6A1, COL6A3, COL7A1, COMT, COPE, COPG1, COPS9, COPZ2, COTL1, COX4I1, COX5B, COX6A1, COX6B1, COX6C, COX7A2,
COX7B, COXFA4, CPA4, CPTP, CREB3L4, CRELD1, CROT, CRYAB, CRYBG2, CSF1, CSF2RA, CSNK2A3, CSRP1, CST1, CST2, CST3, CSTB, CT45A1, CTNND1, CTSA, CTSS, CUEDC2, CUTA, CXCL5, CXCL8,
CXXC1, CYB561D2, CYB5D2, CYB5R1, CYBA, CYFIP2, CYGB, CYSRT1, CYSTM1, DAAM1, DAB2, DAGLB, DAPK3, DAPP1, DBNDD1, DCP1B, DDA1, DDB2, DECR1, DEFB1, DEGS2, DEPP1, DESI2, DGCR6L, DGKA,
DGKB, DHRS1, DHRS7, DHRS9, DKK3, DLEC1, DMAC1, DNAI3, DNAJC12, DNAJC30, DNAJC4, DNASE1L1, DOK7, DPP6, DPYSL4, DRAM1, DUS1L, DUSP14, DUSP3, DUSP5, DYDC2, DYRK1B, EBI3, ECM1, EDA2R,
EDN1, EDN2, EEF1A2, EEF1B2, EEF1G, EEIG1, EFCAB10, EGFL7, EGFLAM, EHD1, EHD2, EIF4A2, ELAPOR1, ELF3, ELOB, ELOVL3, EMC3, EML2, EPB41L1, EPHX1, EPHX2, EPPIN, EPS8L2, ERCC5, ERICH5,
ERP44, ERV3-1, ETFB, ETFRF1, EXOC3L1, F13B, F5, FABP6, FAH, FAHD1, FAM114A1, FAM162A, FAM50A, FAM89B, FASN, FAU, FAXDC2, FBLIM1, FBN1, FBN2, FBXO2, FBXO22, FCGRT, FDXR, FETUB,
FFAR2, FGA, FGF23, FGG, FHL2, FKBP10, FKBP11, FKBP1A, FKBP2, FLG, FLII, FOLR2, FOLR3, FOSB, FOSL1, FSCN1, FSTL3, FUCA1, FXYD2, FXYD3, FXYD5, G6PC3, GAA, GABARAP, GABARAPL1,
GADD45A, GAGE13, GALNT12, GALNT5, GALT, GAMT, GARIN5A, GASK1B, GAST, GATD3, GBP1, GBP2, GCNT3, GDF11, GDF15, GDPD5, GFUS, GGT1, GJB3, GJB4, GKN2, GLIPR1, GLMP, GLP2R, GLRX,
GM2A, GNAS, GNG11, GNPTG, GOLGA3, GPNMB, GPR108, GPR37L1, GPR85, GPR87, GPRC5A, GPRC5B, GPSM3, GPX1, GPX2, GREB1, GRHPR, GRIN2D, GRN, GSN, GSTA1, GSTA2, GSTK1, GSTP1, GSTZ1,
GUCA2A, GUCA2B, GYS1, H1-2, H2AC19, H2AC6, H2BC12, H2BC4, H2BC5, H3C13, H4C15, HABP2, HAGH, HAS3, HAVCR1, HCRT, HEBP1, HEPACAM, HES2, HEXA, HGD, HHAT, HIGD2A, HLA-A, HLA-DMA,
HLA-DQB2, HLA-E, HM13, HMGCL, HMGN3, HMOX1, HMOX2, HNMT, HOGA1, HPD, HSD17B13, HSD17B14, HSPA2, HSPB1, HSPB8, HSPG2, HYAL3, IDNK, IDUA, IFI27L2, IFI30, IFI44, IFI6, IFIT1, IFITM10,
IFITM2, IFT20, IGDCC4, IGFBP6, IGFBP7, IGSF23, IKBIP, IL18, IL32, INO80B, INPP5D, IRGQ, ISCU, ISG15, ITGA10, ITGA3, ITGAX, ITGB4, ITIH2, ITIH5, ITM2C, JCAD, JCHAIN, JUND, KANK3,
KCNB1, KCNJ16, KCNK6, KCNN4, KDELR3, KDM4B, KLB, KLHDC7A, KLK10, KLK11, KRT17, KRT18, KRT19, KRT4, KRT6A, KRT7, KRT8, KRT80, KYAT1, LACC1, LACTB2, LAMA4, LAMC2, LAPTM5, LCE1E,
LCN2, LDHD, LDLRAD1, LDLRAD2, LDOC1, LGALS3, LGALS3BP, LGALS9C, LIMA1, LIMS2, LIPH, LMF1, LMNB2, LMOD3, LOXL4, LPAR2, LRG1, LRPAP1, LTBP3, LY6D, LYNX1, LYPD1, LZTS3, MAGEB6, MAGED1,
MAGED2, MALL, MAN2B1, MAP1LC3A, MAPRE3, MARCHF2, MBOAT7, MCEE, MDM2, MEAK7, MEF2B, MEGF6, MELTF, MFAP5, MFGE8, MGLL, MGST1, MGST2, MIB2, MICALL1, MIEN1, MIMS2, MLF2, MMP24OS, MMP28,
MMP7, MOV10, MPRIP, MPV17, MRPL13, MRPL17, MRPL33, MRPL41, MRPS21, MSLN, MSMB, MSRB2, MSX1, MT2A, MTRES1, MUC12, MUC13, MUC16, MUC19, MUC2, MUC3B, MUC5AC, MVP, MXD4, MYH9,
MYL2, MYL5, MYL6, MYL9, MYOF, MYOG, MYPN, NACA, NADSYN1, NATD1, NCAPG, NCCRP1, NCKAP5L, NDRG4, NDUFA1, NDUFA13, NDUFA2, NDUFA3, NDUFA7, NDUFAF3, NDUFAF8, NDUFB1, NDUFB2, NDUFB8, NDUFS5,
NDUFV3, NECAB3, NECTIN4, NEDD8, NENF, NEXN, NFKB2, NID2, NINJ1, NIPAL3, NKD2, NLRP1, NME1, NOMO2, NOP10, NOP53, NPC1L1, NPC2, NRBP2, NRG1, NTF4, NTN1, NTN4, NTPCR, NUCB2,
NXN, OCIAD2, OPN3, OR51B4, OR51B5, ORAI3, ORMDL2, OS9, OSBPL7, OSR2, OST4, OXA1L, OXLD1, OXTR, P2RY6, P3H1, P4HB, PABPC1, PADI1, PAPPA, PAQR7, PAQR9, PBLD, PBXIP1, PCDHA12,
PCDHA6, PCED1B, PCNX2, PDE4C, PDE6C, PDE6G, PDHA1, PDLIM1, PDLIM7, PDZD11, PDZK1IP1, PEA15, PEAR1, PEBP1, PEDS1, PEX6, PFDN5, PGPEP1, PHEX, PHKG1, PHKG2, PHLDA2, PHLDA3, PHLDB3, PHPT1,
PI3, PIK3R2, PINK1, PITX3, PLA2G4C, PLAAT3, PLAAT4, PLBD2, PLCD3, PLD3, PLD4, PLEKHF1, PLEKHH1, PLK2, PLK3, PLOD1, PLPP1, PLPP5, PLSCR3, PLXNA3, PLXNB1, PLXNB2, PLXNB3, PML, PNKD,
PNPLA2, PNPO, POLD4, POLH, POLR2L, POTEC, POTEF, PPIB, PPL, PPM1D, PPM1N, PPME1, PPP3CA, PPY, PRAF2, PRDX1, PRDX5, PRICKLE1, PRKAR1B, PRNP, PROCR, PRODH, PRR13, PRSS23, PSG4,
PSMB10, PSMB8, PSME1, PSME2, PSMG4, PSORS1C1, PTAFR, PTCHD4, PTDSS2, PTGES, PTRH2, PTTG1IP, PYGL, PYROXD2, QARS1, QPCTL, QPRT, RAB13, RAB26, RABAC1, RABGGTA, RACK1, RAET1E, RAP2B, RARRES1,
RASGRP3, RASSF1, RBKS, RBP4, RDH11, RER1, RETSAT, REXO2, RFTN1, RGMA, RGS20, RHBDF1, RHBDF2, RHCG, RHOC, RHOD, RIDA, RIMKLB, RIN1, RINL, RNASE1, RNASEK, RNASET2, RNF103, RNF114,
RNF7, ROMO1, RPGRIP1, RPL11, RPL12, RPL13A, RPL14, RPL15, RPL17-C18orf32, RPL18, RPL19, RPL22, RPL22L1, RPL23, RPL26, RPL27, RPL27A, RPL28, RPL29, RPL3, RPL31, RPL32, RPL34, RPL35, RPL35A,
RPL36, RPL36A, RPL36AL, RPL37, RPL37A, RPL38, RPL39, RPL4, RPL5, RPL6, RPL7A, RPL8, RPLP1, RPLP2, RPS11, RPS12, RPS14, RPS15A, RPS16, RPS17, RPS18, RPS19, RPS20, RPS21, RPS23,
RPS24, RPS25, RPS26, RPS27, RPS27A, RPS27L, RPS28, RPS3, RPS4X, RPS4Y1, RPS6, RPS7, RPS8, RPS9, RRAD, RRBP1, RRM2B, RSL24D1, RSPO3, RSU1, RTL5, RTL8C, RTN4RL1, RTN4RL2, RWDD2B,
S100A10, S100A11, S100A13, S100A3, S100A4, S100A6, SACK1H, SAMD9L, SAT2, SCAF1, SCARB1, SDCBP2, SDF2, SEC14L2, SEC22B, SEC31A, SELENBP1, SELENOK, SELENOP, SELENOW, SEMA3B, SEMA4G, SERF2, SERPINE1, SERPINE2,
SERPINF1, SERPINH1, SERTAD1, SESN1, SEZ6L2, SFTPA2, SFTPD, SFXN3, SH3BGRL, SH3BGRL3, SHARPIN, SHBG, SHC1, SHFL, SIL1, SIRT2, SLAMF7, SLC12A4, SLC25A16, SLC35C1, SLC38A1, SLC43A2, SLC46A1, SLC46A3, SLC48A1,
SLC50A1, SLC51B, SLC52A1, SLC52A3, SLC5A2, SLC5A9, SLC9A7, SLFN5, SLPI, SLX1A, SMAD3, SMIM10L2B, SMIM22, SMIM29, SMPD1, SMPDL3B, SNAP91, SNRPN, SOD1, SP140L, SPAM1, SPANXB1, SPANXD, SPATA17, SPATA18,
SPATA20, SPATA6L, SQSTM1, SRGAP2, SRP14, SRPX2, SSR4, ST14, ST3GAL1, ST6GALNAC1, STAT2, STING1, STOM, STON2, STS, STUM, SUGCT, SULF2, SULT1A1, SULT1A3, SULT1A4, SUMF1, SYCE1L, SYNC, SYNGR3,
SYNPO, SYTL4, SYVN1, TAF10, TAF12, TAF13, TAGLN, TALDO1, TAX1BP3, TBC1D2, TCEAL1, TCEAL4, TCEAL8, TCEAL9, TCIM, TCIRG1, TCN1, TCN2, TCTA, TFG, TFPI2, TGFA, TGFB2, TGFBI, TGM2,
THSD1, TIGAR, TIMM8B, TIMP1, TIMP2, TINAGL1, TLCD1, TLCD2, TLE6, TLR3, TLR4, TM4SF1, TM4SF20, TM4SF4, TM7SF2, TM7SF3, TMA7, TMC4, TMED4, TMED9, TMEM120B, TMEM138, TMEM139, TMEM144, TMEM150A,
TMEM151A, TMEM217, TMEM253, TMEM35B, TMEM40, TMEM63C, TMEM86A, TMEM92, TMPRSS3, TMSB10, TMSB4X, TNFRSF10B, TNFRSF10D, TNFRSF12A, TNFRSF25, TNFSF12-TNFSF13, TNFSF14, TNFSF15, TNFSF9, TNS4, TOX4, TP53I3, TP53INP1, TP53INP2, TPCN1,
TPM1, TPM2, TPRG1L, TRAM1, TRAPPC1, TRAPPC5, TRAPPC6A, TREH, TREM2, TRIAP1, TRIM21, TRIM22, TRIM31, TRIM72, TRIM8, TRIML2, TRIP6, TRIR, TRNP1, TRPT1, TRPV1, TSPAN1, TSPAN2, TSPAN31, TSTD1,
TTF2, TTR, TTYH3, TUBA4A, TUBB4A, TUFT1, TUSC2, UBA52, UBB, UBC, UBD, UBE2G2, UBE2H, UBL5, UBTD1, UCHL1, UCP2, UFC1, ULBP2, UPK3B, UQCC5, UQCR10, UQCR11, UQCRB, UQCRH,
UQCRQ, UROD, VAMP8, VIL1, VNN1, VSIR, VSTM2L, VTCN1, VTN, WDR55, WIPI1, WNT10A, WNT9A, XAGE1A, YBX3, YIPF2, YIPF3, YPEL3, ZACN, ZBTB16, ZBTB4, ZDHHC24, ZDHHC9, ZG16B, ZMAT3,
ZNF121, ZNF185, ZNF524, ZNF579, ZNF622, ZNF655, ZNF726, ZNFX1, ZNG1F, ZNHIT1, ZSWIM8, ZYX

Down-regulated or lower (1814):
PARG, XPO1, GLO1, TENM3, KLHL5, HIPK3, CENPV, SFPQ, NCOR2, G3BP1, RBM14-RBM4, PTTG1, B4GALT5, CDC6, FRYL, TAF9B, ROBO1, H3-3B, POLR2E, NASP, RACGAP1, ZNF473, ETV1, UBR7, AQR,
HNRNPUL1, YARS1, FRAT1, GCLM, TOX3, CTDSP2, HPRT1, PPIH, RREB1, CEP55, RPIA, DHRS13, ASH1L, TAF5, WASHC4, KCTD3, LRP5, MELK, GINS2, MRTFB, YWHAZ, DOCK11, SAAL1, GART, GLIS3,
ADGRL3, CDCA5, CDC25B, KIF2C, ARTN, SLC5A6, NUP62, NUP35, TCF19, RAP2C, SUZ12, CASP2, MSH6, ITGA6, MAZ, CWC25, PALS1, CHTF18, WDR33, XBP1, AGO2, NELFCD, CHL1, TMEM184C, POC1A,
HSPA9, RASGEF1B, TUBGCP5, NONO, NEDD4, FAM168B, TPX2, POGK, PSRC1, GKAP1, PRIM2, AP2B1, AURKB, NEDD1, RCE1, KHSRP, BCL3, RFWD3, CIP2A, PHIP, CABIN1, DERPC, ZCCHC2, SGPL1, FTH1,
RFC3, TMEM218, ABCF2-H2BK1, CCDC77, CAPRIN1, PLEKHA5, TICRR, TUBA1C, ANKRD40, NUP160, ALDH3A2, NIPBL, CTCF, MTDH, ALMS1, KLF4, FBXO5, E2F8, DCP2, CENPO, ANKRD18B, DIDO1, GRWD1, AKR1B10, TUBGCP4,
HACD3, DROSHA, KNL1, MRE11, BUD13, PPIP5K2, WAPL, PAICS, ATP5F1A, DDX23, SRGAP2, DPYSL5, GPAM, BLTP3A, RAD54B, WDR82, USP13, CEP135, SLC25A5, HNRNPUL2, MRPS10, ANLN, FOXN2, USP1, TCOF1,
ENO1, ATXN7L3B, MCM8, TMEM209, IL15, MAP3K4, TEDC1, EEF1A1, METAP1, NR3C1, ARHGAP12, POLA2, DCLRE1A, SETD5, MKKS, SPATA17, SMCR8, BRIP1, NELFB, CCDC34, TSTD2, CALCOCO2, CDC7, PRR3, RBBP5,
CARM1, ERCC4, GPAT3, ABCE1, XRCC5, HDGF, ARHGDIA, NR2C2, PTMA, GNE, KAT7, MAP7, BAG5, WRAP53, SETD2, ANAPC1, TBX18, ANKRD17, MCM3, POLE3, NCAPH, LIN9, EIF5, MTPN, GAS2L3,
WASF2, PON2, PSMA2, STK11IP, TNS1, SAMD1, ASXL1, MGAT5B, HSPD1, ZDHHC6, CACYBP, MAF1, IPO5, CCDC88A, TRAIP, NTAQ1, CBX3, MCMBP, AGFG1, AXIN1, ETF1, HMGN2, SMAD1, DNAJA3, EIF4G2,
ZNF25, AKAP11, CKS2, PIGW, BICRAL, NUP98, KPNA3, BCHE, CHD7, SRSF2, BLTP3B, NEK2, FLNA, HNRNPL, PIK3CB, AVL9, SSRP1, CCAR2, MTREX, DESI2, SUDS3, IPO9, NUF2, TESC, EIF1AX,
TFDP1, DAZAP1, DDIAS, UBA2, TASOR2, FLRT3, CUL2, MGA, TIAL1, HNRNPU, SIAH2, GPT2, CLSPN, CDK5RAP2, KPNB1, UBE2S, PTBP3, SON, DLAT, USP34, VPS13A, SCYL2, NCOA3, DMBX1, CDC20,
TRIM33, CEP20, DNMT1, CDC45, OSBPL8, DCAF11, GSR, GGH, MIOS, RSL24D1, BMPR1A, WDHD1, MBD4, RARG, PBX1, ADCY1, TCF12, ACOT11, CILK1, CNTNAP3C, PPP5C, JMJD1C, KIF2A, HUNK, SYPL1,
CHAF1A, PYGO2, HNRNPM, CALCB, UNC13A, DTL, CHCHD3, NEO1, OBI1, PDS5B, MORF4L1, NLN, ADAR, SYNCRIP, IREB2, TUBGCP2, PTK7, CS, RAD54L, FKBP5, EML4, TRIM41, ZNF384, LRRCC1, KIFC3,
KANSL2, CHD1, SPPL2A, RRM2, ILF2, HAUS4, PRMT5, XRCC6, EGR1, LRIF1, EMSY, STRN, CSRP2, SNRNP200, QKI, ZNF207, BUB3, DENND6A, NCAPG, SRP72, PNN, SRSF11, SLK, PRPF38B, RAB32,
GPD2, MAD2L1, MFHAS1, MAPK9, RAD51AP1, TCEA1, SAMD11, KSR1, ALPG, MYOCD, PPP4R3B, PHC2, PLPP3, ZNF740, AAAS, PPP2R3C, EFR3A, USP7, PAK4, EIF4H, FBXO11, TRAPPC11, KLHL23, SMC1A, NFE2L1,
PHF19, SLC1A5, ILF3, GLCE, CSDE1, SF1, GABRB3, SYT9, CTNNAL1, LSM14A, COLGALT1, FAR1, MTMR12, NDC1, SHCBP1, SPNS1, UBASH3B, ARHGEF1, RAB3IP, CSNK2A2, UCHL5, CDC27, SUV39H1, ZNF449, WEE1,
ARL6IP1, SART3, NCKAP1, SNX9, ASPM, IMPA2, ARHGAP21, YEATS4, VAC14, MCM10, PGAM4, TDP1, HSP90AA1, PARPBP, NABP2, KIF23, KIF22, LDLRAD3, PCK2, POLD2, CLIC4, FGFRL1, GRK2, PXMP2, IGSF3,
GJD3, BRI3BP, IQGAP3, ATXN7, INTS1, IGFBP3, SIX5, RNASEH2A, CHAF1B, WDR45B, GLE1, ZBED4, KIF21B, TARS1, CNOT1, PSMD3, SMARCD1, DPH6, KNTC1, GDI2, KIF20A, DUSP4, SRSF10, CEBPG, ANGEL2,
TMEM123, GRK5, CKAP2, KDM1B, CENPH, CHD9, SMAD4, NEK4, KLHDC2, MARCHF7, GMNN, HMGXB4, MMGT1, HEATR1, CNOT10, USP37, RPGR, UBE2E3, NT5DC2, SLC38A1, NSD3, GPR37, ASF1B, ADNP, TMED8,
DAND5, EMP2, DDX18, TUBB, ADGRL2, HECTD1, SLC39A10, PPM1E, C8orf33, TTK, UPF2, FANCI, DNAAF5, ODF2, PTP4A1, USP28, LMNB2, CA2, SEC22C, POLE, TFAP4, THOC5, PAXIP1, RTEL1, ECSIT,
NUP93, UBE3A, RUNX3, WDR36, CEP78, TOMM40, H2AX, APOBEC3B, GTF2A1, METTL17, SLC6A17, EIF4A1, RB1CC1, POLK, NRM, MAPK6, CPNE2, POLA1, CDT1, E2F1, TMPO, MDFIC, PRPF38A, TLL1, THRA,
KIF14, ARHGEF11, ATP11C, AKT2, ARHGAP33, ETV5, USP9X, DEK, SLCO4A1, DHX9, PRPF4, CENPF, PRDM2, UBTF, UGDH, VAV3, LATS1, IQGAP1, GPATCH8, PSMC6, MYO9A, MID1IP1, ASB4, CYFIP1, CCNB1,
KIF5B, NUP133, CENPS-CORT, IARS1, RAD50, G3BP2, NFKBIA, CEP152, UPP1, TOMM70, NR4A1, OAT, AHCTF1, OAS3, OSBPL6, SLC44A1, ASAP2, PROSER1, ANP32E, SP8, TTC13, VDAC2, RABL6, NGEF, CUL4B,
CPNE1, SPC24, NPAT, SNRNP40, HAUS7, FLRT1, DEPDC1B, PPP1CC, ZMIZ1, PRRC2A, DDX50, SUSD2, NUP88, MED12, BCL2L12, CERS6, DDX56, XPOT, PHF2, SOAT2, DHX33, USP21, ZNF511, SEH1L, LANCL1,
MCUB, GEMIN4, ETV4, CCDC9, IL1R1, SMG5, MTHFD2, KDELR2, MASTL, ARIH2, SIRT1, ZNF37A, LYPLA1, ZFP36L2, SETX, NUCKS1, SRSF3, PKN2, NAMPT, PPP2R3B, USPL1, NAA15, TRIM9, RNASEH1, NSMCE4A,
DDX46, RPRD1A, ID3, ESCO1, HMGA1, PIMREG, SKIL, MTFP1, CDK1, CSE1L, ZNF623, FOXJ2, DCAF1, ATP6V1E2, PMEPA1, HLTF, LBR, ANP32A, USP24, SET, CENPL, JADE3, DOCK7, CDC25C, ZFP1,
PAFAH1B3, CKAP5, PJA2, TPM3, MRTO4, ERI2, BCL9, NEIL3, EPB41L2, GNPNAT1, TP53, FAM81A, ARHGAP26, PHACTR4, COPS3, LMNB1, WDR62, UQCRFS1, MRPL3, SMPD4, REEP4, NCOR1, SIN3A, TENT4A, WDR5,
PHF20L1, DCLRE1B, PSMD11, SPDEF, E2F7, FIGN, HSPE1-MOB4, CENPI, TOPBP1, BACC1, RNPS1, DLGAP5, SLC5A3, PDS5A, NUP107, CHPT1, TRIB3, GNAL, ARHGEF16, MSL3, CNOT7, BCOR, RBM6, KIF13A, GNAI3,
HOXB9, SACK1A, ATAD2B, SERTAD2, LRP6, CBX1, CAND1, RUMY4, C5orf34, PUF60, RAB33B, RAD51, MSH2, ZWINT, DCAF7, FZD7, PRP4K, KCNK5, SPAG5, CDCA7, SENP6, NF1, SLC7A2, PRDM10, PPP3R1,
UNK, ZNF518A, IDH1, IBTK, NUP37, TEDC2, SLC7A5, PCLO, GTPBP6, GSTCD, HASPIN, UBQLN2, ANKS4B, YWHAB, PRKCA, RNASE7, PPIL1, BCAT1, SP4, GNB4, MAPK1, MED13, ARHGAP11B, LSM2, ACAA2,
TOP2A, IARS2, LRR1, DHX29, GTF3C4, PPP1CA, MIF4GD, BRCA1, SKP1, SENP1, TTC7B, IRS2, RNF168, NUP188, ACIN1, KNSTRN, RIMOC1, ADNP2, STC2, IGF2BP1, NTNG2, ARHGAP11A, DBF4, SPOPL, RRAD,
ITGB3BP, RBSN, FOXO3B, ZNF24, HIP1, TBCD, TMEM268, BCLAF1, VPS54, SMC3, NEMP1, ADSL, BNIP2, KCMF1, KIF11, CAMK2N1, BPNT2, POLDIP3, SRFBP1, NCOA6, DYNC1LI1, RFLNB, PXK, CTNNB1, CENPN,
NFKB1, PPWD1, GK, CPAP, NR4A2, HNRNPA2B1, SLX4, ADCY8, MIS18BP1, SLC37A4, SETD1A, UNC5D, FOXM1, ZWILCH, LDLR, THOC2, KIF15, ERFE, BMPR1B, RIBC2, FZD5, PCBP2, HJURP, PTPRA, GTSE1,
NES, PARP1, EP300, PRPF6, USP5, DIP2B, DHX30, SLC9D1, HNF1A, SPG21, FAM20B, RALGAPB, STEAP1, NRF1, EPS8, MAP3K20, PPARGC1A, CENPU, FEN1, LDHA, ATP1B3, ARL2, DHDDS, BIRC5, RAB31,
XRN2, SNRPB, H2AZ1, XPO7, CEBPB, CREBBP, WNK1, NT5DC1, UHRF1, NCAPD3, ZNF558, GRB10, CHSY1, MIURF, FAM117B, RALGPS2, SF3B3, DNAJC10, BUB1, TFAM, ERI1, SRP9, CDC73, SUN2, NFATC3,
FURIN, CEP57, FMNL1, CCT7, CENPX, NDE1, C11orf58, UNC5B, SPA17, EPRS1, HMGB2, NAE1, PLCXD1, ADIPOR2, KPNA2, SF3B1, DTD1, ACTR5, SZRD1, THOC6, SH2B2, WDR54, NUSAP1, BORCS5, DHX8,
MUSK, NIPSNAP2, HELLS, MAN2A1, CSNK1A1, UBE2C, CEP170, NETO2, RAP1B, MIER3, RAVER1, GID8, TXNDC5, DHRS2, LRP8, HCFC1, MYBL2, MYO10, DDX3X, POLD3, FAF2, KCTD9, GOSR1, RAN, TNRC6A,
DERA, IFRD1, TFCP2L1, RMI1, MOCOS, PRKAR2B, OSBPL11, MTMR2, RAD21, HNRNPF, PRKD3, RTL6, MED16, KIF18A, EIF4A3, PREX1, CNOT9, PRIMA1, NCOA7, ZNG1C, HIF1A, KLF13, CPNE3, SMU1, CCNF,
MAD2L2, FUBP1, PPP2R5A, SPC25, FANCG, PLK1, RBL1, RIMKLA, ADAM17, TBC1D5, SHMT2, AP1G1, P4HA1, NAA50, PPP2R5D, SPAG9, INPP5J, NOMO3, ABCD3, INTS4, HNRNPA1, AARS1, HNRNPH1, DIS3L, SEC23A,
METTL16, ULBP1, RPA3, SEPTIN7, DNAJC9, FBL, ITPRID2, BHLHE40, BORA, TRA2B, RBM39, DDX39A, POLD1, DHX15, ZNF609, PHGDH, FEM1B, PAFAH1B1, TCERG1, SYNE2, SIPA1L1, LINGO1, RGS3, UBE2T, INCENP,
TEX15, SMCHD1, EIF2S2, MTMR4, RBAK-RBAKDN, CHKA, FANCM, CHEK1, HIRA, ETNK1, TCP1, SMAD2, SF3A1, UTP18, ANK3, YES1, NOSTRIN, ANP32B, CYB5R4, TCTN2, HAT1, SRSF7, TJP1, RFC5, SSX2IP,
VANGL1, RBBP7, NRDC, ATL2, DYRK2, FGFR1OP2, DNM1L, CENPE, PKP4, PDLIM5, HSD17B11, HNRNPR, TUBA1B, SPAST, MAP3K6, TBX2, ARHGAP35, HMGCR, BTBD7, PM20D1, NUP85, ELP5, NXT2, KDM2B, TLK1,
PPP1R12A, HDAC4, HDGFL3, NCOA2, PSMA6, DARS2, MIS12, TERF1, IGFLR1, RNGTT, GCLC, APH1A, CDC42EP4, KIF18B, NUP62CL, CNOT6, TRAF3, RHOV, NUMA1, POLR1A, RTN4R, SEPTIN10, UBE2D3, RPAP3, HMGB1,
DDI2, STIL, SRRM1, SMARCB1, KLHL9, PHTF2, ENTPD2, ATF4, MCM7, LTN1, TRIM28, PSAT1, NOM1, ATAD2, PATL1, MBNL1, PCNT, CRTC3, MXD3, LOC102724560, BLM, AHR, SNRPE, HNRNPD, TAF6,
CLASP2, FANCC, R3HDM1, NCR3LG1, PFN2, STARD7, RBBP8, CCT5, SRSF4, PRRC2B, NRAS, SMOX, C5orf22, PRIM1, P3H3, MIS18A, ZNF395, CTDSPL2, STMN1, HNRNPDL, BEND3, CDKN1B, VASH2, KMT2B, CCDC97,
SECISBP2, CDCA3, ZZZ3, TAOK1, EIF2S1, POLE2, SERBP1, RFC4, ERBB3, PTCD2, PITX1, AURKA, PRRC2C, SLC39A14, ALYREF, C9orf152, TOP2B, USP40, NLGN2, TPBGL, SREBF2, BRD7, RCC1, PEAK1, MPHOSPH9,
HSPA14, SLC25A21, CREBZF, PTGS2, DIAPH3, SHISAL1, TAF1A, CWF19L1, KLF5, KIF26A, MYH10, NHEJ1, SGK1, TRIM6-TRIM34, SOCS3, EIF4EBP1, B4GALNT1, TEAD1, SNRPD2, FADS2, CPLX2, DDIT4, NCBP3, ESCO2, RHBDD1,
MYO19, KLF3, SRSF1, TACC2, GARS1, DNAJC13, CCNA2, DIAPH1, RSRC2, MCM4, SMC6, GNB1, VCAN, CDK2, SLC1A4, PSMA7, SHLD2, GTF3C2, CPSF2, EXOSC9, OXR1, FMC1-LUC7L2, CCNT1, BRD4, NPY5R,
HSPBP1, FIRRM, BCL9L, RNF138, PRPF8, DDX39B, ZNF146, NLRP4, ELOVL2, NSD1, WDR48, RFX2, TIMCC, NXPH4, FNBP1L, CASC3, ARFGEF1, SMARCA5, VEZF1, KIF4A, CNOT6L, SIVA1, NIBAN1, SOX13, TANGO6,
RTN4IP1, CKS1B, CPSF7, FANCB, MARS1, WDR7, SOCS6, TBL1X, G2E3, COMMD3-BMI1, NUDCD1, MBOAT1, MYCBP2, SLC25A13, CEP128, DENR, RAD23B, NCAPD2, RBBP4, EZH2, SRPK1, SKA3, RUMY2, LSM3, HIRIP3,
KIFC1, RBM15, GINS3, BUB1B, ZW10, PYROXD1, HIPK1, RECQL, TACC3, HNRNPK, TNKS2, CDV3, SMAD5, TONSL, USP39, CBX2, SELENON, CEP85, PCDH9, EGLN1, UBXN2B, USP14, REST, WDR76, MCRIP1,
SLBP, RECQL4, RFC2, LONP1, ITGA1, ZRANB1, PHF3, GADD45B, NCAPG2, CPSF6, ANK2, WARS1, POC1B-GALNT4, ZNF281, DEPDC1, LYPD6, PHF8, TRIM7, PKN3, AZIN1, CCNB2, ARMC1, TRIP12, NDRG1, TMEM106C,
PPP2R5E, LRIG3, HMGN1, REL, DHPS, PDE4B, LARP1, CDKN2C, RBM17, NCAPH2, AHNAK, VRK1, XRCC3, ZNF496, WBP11, CDCA8, BCL2L11, SMARCC1, PPP4R1, MDC1, MCM6, TCF7L1, GNA13, KIF20B, GTF2I,
SPECC1L, MYO1A, ATP5F1B, SNTB1, PIGN, DNAJC5, KBTBD2, SRCAP, CALM2, HROB, FANCD2, CCDC68, SUMO2, TSC22D1, TNFRSF1A, CAMSAP2, RMI2, BLMH, TPR, SUPT16H, BRCA2, CFAP97, ST3GAL4, PPP6R3, PTPN12,
CYP26B1, MMADHC, FZD8, PTP4A2, PSIP1, DTYMK, NRIP1, NTRK3, PARD3, DPYSL2, CENPA, HR, HMGB3, NUP205, LIN54, RAPGEF1, DYRK1A, INTS7, MMS22L, TK1, UBAC1, NPM1, NUP210, H1-10, SAPCD2,
UBE2I, AKAP1, NEURL1B, NSMAF, CEP15, PBRM1, AGPS, ACD, ARID1A, USP12, DCTPP1, TM9SF3, IFT122, GPRIN3, CHAC1, EXO1, CUTC, KTN1, CDK12, PEG10, CHAMP1, YWHAE, RRM1, ZNF217, ERCC6L,
NIF3L1, UNG, UBP1, UHMK1, TRIP13, TFRC, PAFAH1B2, DYNC2I2, MAP2K4, ATP2A2, FCGBP, PCIF1, SAE1, SRI, CPSF3, MTUS1, EXOC4, INO80, EIF3C, HAUS6, DSN1, PIF1, SLC25A15, RAB35, FOXJ3,
PRPF3, WTAP, EIF1, EFTUD2, ETS1, TSEN15, TUBGCP3, PPP2R2A, DCP1A, SHPK, PRR14L, GPSM2, NME1-NME2, ZNF354A, CHN1, ZNF507, EIF3B, HNRNPA3, TMEM169, PAPOLA, C2CD5, BBX, C18orf54, MED20, E2F6,
PFAS, TET3, TAB2, FXYD6-FXYD2, H1-0, IRX3, DIS3, MED14, ERLIN1, TNPO1, TYMS, CPT1A, UBR5, CEBPZ, RBM22, PEDS1-UBE2V1, BIRC6, ICMT, EP400, WAC, CARHSP1, MIDN, PPP2CA, VBP1, ZNF592,
ATAD5, ACLY, MNS1, CCNI, FIGNL1, TBC1D31, ZBTB41, PDE4D, TOR3A, IL6ST, CLIP2, MAML1, NSD2, YLPM1, PTPN2, NR1D2, MATR3, SLC9A7, CBLL1, MBTPS2, ADM2, KIAA0040, CDCA4, LIPE, IPO7,
ZNF367, PLK4, NUP153, THAP12, QNG1, STOML2, N4BP2, CENPK, PSMD1, DNA2, ZFP64, SLC38A2, FAM167A, RAP1GAP, NUDT1, MBOAT2, RAB28, MCM5, PRKDC, USP32, SRRT, CCT2, BAZ1B, PUM2, POT1,
SLC25A36, NOL11, TPTEP2-CSNK1E, PRPF40A, CDH19, LOC102724428, FAM111B, RHOA, IER5L, ITGB5, PAQR5, SNRK, API5, ANKHD1, SGO1, TNNT1, BPTF, IDH3A, METTL9, SGO2, NEMP2, AKNA, CIB2, USP3, ELL2,
ATXN2L, RBM10, RCAN2, SLC6A9, KCTD20, HACD2, GMPS, SLC7A1, CLOCK, CBX5, POFUT1, PAQR4, GNPAT, GINS1, STK24, DKC1, NUB1, SEPTIN11, RCOR1, ASXL2, GSPT1, COIL, ABL1, PRKAR2A, PTPN21,
VPS26A, RNF38, CYP51A1, RFX6, ZNF664, ID2, DCPS, ETAA1, SLC39A6, E2F2, FUS, IL22RA1, RGPD8, CDC42BPB, PRR11, ZNF619, UTP20, SKA1, PCSK9, ASNS, TROAP, FAF1, CELSR2, CYP24A1, CUL3,
NDC80, TIPIN, PITPNB, EXOSC8, PBK, ECT2, PTBP1, CLTC, PLA2G4A, TIRAP, RALGAPA1, GTF2H2C_2, BTBD3, ID1, GMEB1, FANCA, CTDSP1, PRC1, PCLAF, FAM193A, STAG2, LRIG1, ZNF618, POLRMT, ESPL1,
KAT6A, PPP2R2C, CHML, CAB39L, STT3B, U2AF2, GNG12, PATZ1, RABL3, PTGES3, SMG1, PSMC3, LARS1, SACK1D, GNB2, FBXO45, GANAB, CNTF, ICE1, DET1, WDR18, PSMD2, DHX16, PRRT1B, FZR1,
SEC24B, SEPHS1, TMEM109, MYNN, GMEB2, HNRNPH3, EDRF1, SIAH1, PIGO, HSPH1, IPO11, STRBP, HNRNPC, MKI67, SEMA4B, ACOX2, NUP155, DUT, DGKD, SLC35B4, AKT3, SNRPA, H2AZ2, RANBP1, DHFR,
SMC4, EPHB3, PRMT3, NUDT3, NFIB, RAD18, NUP58, ARHGAP19, ICE2, ZHX1, SLC22A3, PHB2, KCTD15, TASOR, ACOD1, SGCE, LPGAT1, NUP54, DENND1A, VKORC1L1, PGM1, CCT4, CCP110, PES1, TARDBP,
NUDT21, YME1L1, HMMR, TPI1, LARP4, PRMT1, STIP1, SP3, SLC12A2, SACS, ARL13B, RTCB, TMOD3, IL20RB, SMC5, SCMH1, PKMYT1, STK39, TIA1, FBXW11, CKAP2L, CENPP, EXOSC2, HDHD5, RNF213,
ATOH8, PARP2, CDKN2D, PDE8A, RBM33, NCOA1, DHX40, UBQLN1, TBL1XR1, DCAF6, CENPM, CUL1, NAA25, RBM12, TSLIG3B, GRK6, MOGAT2, FBXO24, ZFP91, ELAVL1, ZFR, LRATD2, DBF4B, ZNF410, GABRA5,
GINS4, ZBED6, KMT2E, TRRAP, HBS1L, CCSAP, CDKN3, CCDC117, UBE2G1, LNX2, GABPB1, WDR4, ATG2B, DCK, CRNKL1, RANBP2, LRRFIP1, RNF26, HOMER2, SNRNP70, PRR12, PLIN4, RBMX, IPO8, DIXDC1,
LRRC59, DENND5B, ATE1, ANO6, DSCC1, ZBTB38, YWHAQ, ARID2, SMN1, DPY19L1, LGR4, ROCK1, MAT2A, RNASE3, FOXO1, FGFR4, SCAF11, TBC1D14, PM20D2, ZNRF3, IER2, ACTL6A, KRT81, MED13L, KIF1B,
TIMELESS, PWWP3A, CARS1, CDCA2, SUV39H2, ZNF639, ZDHHC20, CRKL, APPL1, SLC29A1, BTAF1, ALDH1L2, QSER1, JAG1
